Organism: Homo sapiens
Source: CM4AI KOLF21J CRISPRi Gene Perturbation Atlas, Harmonizome

Up-regulated genes (270):
A3GALT2 ABCC3 ABHD15 ABHD5 ACR ACTL10 ACTR10 ADAM2 ADAM20 ADAM7 ADGRE3 ADGRG1 AKAP7 AKNAD1 ALAS2 AMN ANKRD17 ANKRD53 APOC2 ARGFX ARHGEF38 ARL5C ASB15 ASIC4 ATXN2L
BBS12 BDKRB2 BEAN1 BHLHA9 BMPR1A BNC1 BPIFB4 C1orf53 CA3 CALHM1 CAPN13 CATIP CAVIN2 CCDC110 CCDC197 CDH17 CELA2A CEP20 CERKL CFAP53 CFAP97D1 CFI CHRD CHRNB3 CIMAP1B
CIMIP6 CIT CLEC18A COL8A1 COLEC10 COMMD6 CRB1 CRHBP CRYBB3 CSF1 CTXND1 CYP3A4 CYRIB DAGLA DAPP1 DBN1 DCP1A DCST1 DGAT2L6 DIO1 DLEC1 DLX3 DNAH2 DNAH8 DNAJB7
DNAJC5G DNASE1L3 DPF3 DSG3 EBF2 ECRG4 EIF4E1B FAM187B FGL2 FOXD1 GABRG1 GABRR3 GALNT9 GFAP GJA4 GLOD5 GP1BB GPATCH2L GPHB5 GPNMB GPR149 GPR18 GPR75 GPR84 GRINA
GTF2E1 HAUS6 HEATR9 HES6 HGD HLA-DPA1 HRG HTR1E HTR4 IFNE IL18 IL5 ISLR2 IZUMO4 KCNA2 KCNJ15 KCNJ9 KCNK10 KCNK15 KHDC3L KIAA0825 KLF2 KLHDC1 KLHL34 KLRF1
LDHC LIF LIPC LIX1 LMOD2 LMOD3 LRRC32 LRRC61 LRRC73 LRRN4 LRTM3 LY6S LYLDT1 MAN1A2 MCM7 MDH1B MEPCE MISP MMP10 MPPED1 MR1 MSC MXRA5 NAT2 NEUROD1
NHLRC1 NIPAL4 NLRP14 NME8 NPHP3 NRROS OGFOD2 OR2L3 OR51M1 OR56A3 OR56A4 OR8D4 ORM2 P2RY6 PCDHGB2 PDILT PDLIM7 PEAR1 PHOSPHO1 PIK3R6 PLA2G2C PLA2G5 PNLIPRP2 PNMA8B POF1B
PPEF2 PPP1R27 PRDM16 PRPH2 PRR35 PRRT1B PRSS33 PRSS36 PSTPIP1 RAG2 RDH8 RECQL5 RGS11 RGS14 RGS22 RHOQ RNF112 RNF227 RPL22L1 RSPH10B2 RTP1 RUFY4 S100A14 SDHB SELL
SEMA3C SEMA3D SERTM1 SFRP5 SHBG SHC2 SHISA8 SHOC2 SLC10A4 SLC11A1 SLC18A1 SLC22A6 SLC29A4 SLC2A2 SLC2A9 SLC30A3 SLC38A12 SLC9A2 SLCO2B1 SNRPN SOAT2 SOCS4 SPINK9 SPNS3 SPON2
SPTB SSTR1 SSTR5 STOML3 STYXL2 SYNE3 TAS1R1 TBXA2R TEKTIP1 TEX48 TMEM121 TMEM171 TMEM176A TMEM276-ZFTRAF1 TNFRSF19 TNIP3 TNS2 TP53I13 TP73 TPCN1 TPH1 TPPP2 TRIM17 TTLL2 TUBB2A
TWIST1 UBQLNL UGT8 UNC5CL UPB1 USH1G VCL VMA22 WDR49 WDR59 XRCC4 ZC3H11C ZMYND12 ZNF230 ZNF541 ZNF804B ZNF843 ZNHIT6 ZPLD1 ZSCAN22

Silenced gene: GDE1
